# CPC003 PC3 6H-daunorubicin hydrochloride-10.0

Organism: Homo sapiens
Source: Enrichr library LINCS L1000 Chem Pert
Set type: genes differentially expressed after treatment with a drug or compound
Resource: https://clue.io/

Up-regulated or higher (66):
- IER3IP1 (immediate early response 3 interacting protein 1)
- PTMA (prothymosin alpha)
- INPP5B (inositol polyphosphate-5-phosphatase B)
- AQP4 (aquaporin 4)
- IGHM (immunoglobulin heavy constant mu)
- GRWD1 (glutamate rich WD repeat containing 1)
- CHRNA2 (cholinergic receptor nicotinic alpha 2 subunit)
- RRN3 (RNA polymerase I transcription factor RRN3)
- CNOT3 (CCR4-NOT transcription complex subunit 3)
- IL17RC (interleukin 17 receptor C)
- NRSN2 (neurensin 2)
- ADCY9 (adenylate cyclase 9)
- CDK10 (cyclin dependent kinase 10)
- CD55 (CD55 molecule (Cromer blood group))
- BCL6 (BCL6 transcription repressor)
- DNASE2 (deoxyribonuclease 2, lysosomal)
- GLO1 (glyoxalase I)
- PATZ1 (POZ/BTB and AT hook containing zinc finger 1)
- TGFB2 (transforming growth factor beta 2)
- NBR1 (NBR1 autophagy cargo receptor)
- HLX (H2.0 like homeobox)
- IL22RA1 (interleukin 22 receptor subunit alpha 1)
- CTDP1 (CTD phosphatase 1)
- IFI44L (interferon induced protein 44 like)
- GPRASP3 (G protein-coupled receptor associated sorting protein family member 3)
- ADRB3 (adrenoceptor beta 3)
- CAPN9 (calpain 9)
- HSPB6 (heat shock protein family B (small) member 6)
- ZNF329 (zinc finger protein 329)
- OR10J1 (olfactory receptor family 10 subfamily J member 1)
- KNOP1 (lysine rich nucleolar protein 1)
- CDKL3 (cyclin dependent kinase like 3)
- DICER1 (dicer 1, ribonuclease III)
- COX7C (cytochrome c oxidase subunit 7C)
- COLEC11 (collectin subfamily member 11)
- TGM2 (transglutaminase 2)
- DMD (dystrophin)
- HSPA1L (heat shock protein family A (Hsp70) member 1 like)
- CDIP1 (cell death inducing p53 target 1)
- CNOT8 (CCR4-NOT transcription complex subunit 8)
- LMF2 (lipase maturation factor 2)
- ATP8A2 (ATPase phospholipid transporting 8A2)
- SEPTIN6 (septin 6)
- NR4A3 (nuclear receptor subfamily 4 group A member 3)
- MSX1 (msh homeobox 1)
- CBLB (Cbl proto-oncogene B)
- MEIS3P1 (Meis homeobox 3 pseudogene 1)
- HNF4A (hepatocyte nuclear factor 4 alpha)
- ECEL1 (endothelin converting enzyme like 1)
- WWC2 (WW and C2 domain containing 2)
- IGFALS (insulin like growth factor binding protein acid labile subunit)
- CYP2W1 (cytochrome P450 family 2 subfamily W member 1)
- NUDT7 (nudix hydrolase 7)
- AMZ2 (archaelysin family metallopeptidase 2)
- NSUN6 (NOP2/Sun RNA methyltransferase 6)
- KCNMA1 (potassium calcium-activated channel subfamily M alpha 1)
- BMAL1 (basic helix-loop-helix ARNT like 1)
- DRD1 (dopamine receptor D1)
- CYP1A2 (cytochrome P450 family 1 subfamily A member 2)
- DTX2 (deltex E3 ubiquitin ligase 2)
- F3 (coagulation factor III, tissue factor)
- PPP1R10 (protein phosphatase 1 regulatory subunit 10)
- MTMR7 (myotubularin related protein 7)
- IDH2 (isocitrate dehydrogenase (NADP(+)) 2)
- CHMP1B (charged multivesicular body protein 1B)
- RADX (RPA1 related single stranded DNA binding protein, X-linked)

Down-regulated or lower (162):
AASS, ABCA5, ABCA6, ABCD2, ABCF1, ACO2, ACTB, ADAM11, ADAMTS7, ADCY10, ADCY2, ADH5, AGRP, ALX3, AMACR, AMDHD2, ANGPTL2, ANKRD36BP2, ANXA11, APEH, APOO, AQP1, ARHGAP25, ARHGAP35, ARID3B,
ARID5B, ARL4D, ARPC2, ARSD, ASMTL-AS1, ATP6AP2, ATXN7L1, AURKA, B4GALT4, BHLHE40, BIN3-IT1, BLTP2, BNIP3L, BSPRY, C3, CA4, CACNB1, CACNG4, CACNG5, CALU, CAMK1G, CAPRIN1, CARMIL1, CASP10, CASP3,
CCHCR1, CCKBR, CCL5, CCN2, CCR9, CD163, CD63, CERS4, CHIC2, CHTOP, CIAO3, CLDN7, COL10A1, COPS7A, CTF1, CTRL, CXCR4, CYLD, CYP27B1, DCAF8, DCTD, DDX31, DDX4, DERA, DICER1,
DIP2C, DKK3, DMAC2L, DNAJA3, DNALI1, DOC2B, DOP1A, DPF2, DPYSL3, EDNRB, EED, EGFR, EHMT1, EIF2B3, ELAC1, EPS8, ERVMER34-1, FAM13A, FAM149B1, FDFT1, FFAR3, FLAD1, FNBP1, FOXC2, FTCD,
FUCA1, FXYD5, FZD1, GALNT2, GJB1, GUCA1A, HDAC6, HEMK1, HFE, HROB, HSP90B1, HSPH1, IGHM, IL16, IVNS1ABP, JADE2, JMJD6, JPT2, KAT6A, KHDC4, KIF14, KLHL21, LPGAT1, LSM14A, LYRM1,
MAPKAPK2, MARS1, MELK, MTERF3, MVB12B, NPBWR2, NPC1, NREP, NUS1P3, OXA1L, PARP1, PAXBP1, PLCB3, PMP22, PSMD2, PSPH, PTPN21, PTPN6, RAB3GAP1, RAC2, RAD51C, RECK, RHOV, SH3BP5, SKIC2,
SLC19A4P, SLC25A14, SMNDC1, SPAG7, STAT3, STAT5B, STK38, STUB1, TLCD3A, TMCO1, XPNPEP1, ZNF586
